Organism: Homo sapiens
Source: Enrichr library LINCS L1000 Chem Pert
Set type: genes differentially expressed after treatment with a drug or compound
Resource: https://clue.io/

Up-regulated or higher (95):
AAK1, ABCA4, ADCY2, ADH5, ADSS2, AKR1C1, ALDOB, AMACR, AMOT, AP1S1, APEH, APOE, ARG1, ARG2, ARID5A, ASS1, ATP5PO, B9D2, BBLN, BTF3P11, C10orf95, C2CD5, CALY, CCL18, CCL25,
CCND1, CCND2, CDC14B, CDH3, CDHR1, CEP104, CEP72, CES2, CPNE6, DBH, DICER1, DNTTIP2, DPT, DYNC2LI1, DYRK2, DYSF, EDA, EI24, EIF3M, EIF4B, EIF5B, ELF5, EPOR, ERLIN1, FBXO9,
FZD1, GABRP, GFRA3, GGTLC1, GREM2, GRID2, GRK6, HDC, HLA-DRA, HSD17B11, HUS1, IGF1R, IL22RA1, JUN, KCNJ12, KIAA0753, LSM14A, MNAT1, NIPSNAP1, NPM1, NPM3, OXA1L, PLEKHH3, PNP, PRPH,
PTK2B, PTMA, RAD50, SLC27A3, SNCA, TAF1A, TALDO1, TANC2, TCAF1, TCERG1, TCF12, UBQLN2, VAPB, VWA7, XPO7, ZSCAN5A, ZSWIM1, ZWILCH, ZWINT, ZXDC

Down-regulated or lower (66):
HESX1, BTF3, HTR5A, TUBB6, ADCY9, CUL4B, HCN2, CYP1A2, TIMM9, CEP135, TSPAN4, GAPDH, NALF2, IFT81, FCER2, LINC01565, HLF, ZNF83, PWP1, PRKCI, EGLN1, ING1, FKBP1A, ECEL1, ASB8,
DKC1, CFAP68, MCTP1, CCL5, CUL3, BLOC1S1, TBPL1, CDH4, ZNF586, PTPN14, FN1, MYO1F, ALDOA, DSP, BMAL1, MTCL1, AFF1, IL17RC, HSPH1, CTTN, AIMP2, ASGR1, ADK, ABCB9, ACSBG1,
BCL6, PTPRCAP, ACSL5, MELK, MTERF3, GPRASP3, COPZ1, CACNB2, CD84, CDKN1C, CCND3, ITIH4, CACNA1I, CDK10, ATP2A3, FKBP4

Set: CPC006 H1299 6H-ro 28-1675 ?-160.0
